# CPC014 PC3 24H-BRD-U73238814-10.0

Organism: Homo sapiens
Source: Enrichr library LINCS L1000 Chem Pert
Set type: genes differentially expressed after treatment with a drug or compound
Resource: https://clue.io/

Up-regulated or higher (45):
CAPRIN1, COPS7B, ANK1, EIF3A, C1QB, AOX1, DTNA, DNMT1, ASF1B, KCNMA1, LILRB3, PPIA, BTF3P11, ITGB6, COPS8, PPFIBP2, ZNF329, TBC1D1, LMO4, KDM4A, ASPN, ITGA2, DBI, HAVCR1, TGM2,
HNRNPA3, GYG2, H2BC8, INF2, CLCNKB, PSPH, DDX4, TM4SF1, RFC5, AGPAT1, ACO2, NPRL3, ING1, RPAIN, CALY, JUN, YIPF1, TXNRD1, NPHP4, HDAC6

Down-regulated or lower (20):
AP1M2 ATG9A BABAM2 BRF2 CNIH1 CPNE6 CREB3L1 DTNB GAP43 GFI1B HADHA HADHB HLTF KCNJ12 OXCT1 RFNG STAT5B TARBP1 UFM1 ZC2HC1C
